BRD-K17953061_-666_HA1E_6.0_h_10.0_um
Homo sapiens, Harmonizome dataset LINCS L1000 CMAP Signatures of Differentially Expressed Genes for Small Molecules

Set type: small molecule perturbation
Association: gene-small molecule associations by differential expression of gene following small molecule perturbation
Measurement: gene expression by L1000 assay

Increased expression (115):
PDCD4, FPR3, POSTN, SGPP1, AREG, RARRES2, EGLN3, RGS16, KCNJ2, GASK1B, MXRA5, ADGRF5, PLBD1, CPM, PKP2, AQP8, GPER1, CAMK2N1, CLIC5, GULP1, CAV1, EPAS1, ADAMDEC1, ANGPTL2, STS,
CXCL9, PLEKHF2, VAMP1, HMGN4, ZNF91, FRZB, EPCAM, A2M, CREB1, S100A8, SCARB2, XIST, CLEC10A, COL1A2, 1060P11.3, TRBC1, CXADR, PRKAR2B, GNLY, LPAR6, LCK, NPTX2, GYPC, MMP9, NRP1,
CHI3L1, SST, EEF1AKMT3, MME, ADGRL4, PRTN3, PLVAP, ARL4C, ESR1, HS2ST1, HTRA1, CTDSPL, FGFR3, COL18A1, COL4A5, CD36, MS4A12, RCAN2, ASPN, IL2RB, OLFM4, HLA-DQA1, PYCARD, NID1, SULF1,
PRKCQ, KDR, MMP12, SCG2, PTPRC, PRG2, CD177, NT5E, SLC11A2, CPA3, FN1, ESRP1, WSB1, TGFBR2, FHOD3, PTGS1, CCND2, SPARCL1, GALC, EVI2A, PECAM1, GCG, CCR2, SOX17, RGCC,
CLC, ITGA4, TGFA, CLEC2B, CDH1, STC1, PERP, SELENBP1, RTN1, CALCRL, FCGR2C, FZD6, CASP1, DKK3, SPRY1

Decreased expression (109):
- ABCF3 (ATP binding cassette subfamily F member 3)
- ACBD3 (acyl-CoA binding domain containing 3)
- ADO (2-aminoethanethiol dioxygenase)
- AHNAK (AHNAK nucleoprotein)
- AK4 (adenylate kinase 4)
- AKAP12 (A-kinase anchoring protein 12)
- AKR1B1 (aldo-keto reductase family 1 member B)
- AKR1B10 (aldo-keto reductase family 1 member B10)
- AMDHD2 (amidohydrolase domain containing 2)
- ANXA6 (annexin A6)
- ARMCX3 (armadillo repeat containing X-linked 3)
- ARMCX6 (armadillo repeat containing X-linked 6)
- ATP1A1 (ATPase Na+/K+ transporting subunit alpha 1)
- ATP6V1D (ATPase H+ transporting V1 subunit D)
- ATP9A (ATPase phospholipid transporting 9A)
- AURKA (aurora kinase A)
- BLVRA (biliverdin reductase A)
- BST2 (bone marrow stromal cell antigen 2)
- CASC3 (CASC3 exon junction complex subunit)
- CBR3 (carbonyl reductase 3)
- CCNA2 (cyclin A2)
- CDC123 (cell division cycle 123)
- CDC25A (cell division cycle 25A)
- CDC25B (cell division cycle 25B)
- CDCA4 (cell division cycle associated 4)
- CDH2 (cadherin 2)
- CEMIP2 (cell migration inducing hyaluronidase 2)
- CHSY1 (chondroitin sulfate synthase 1)
- CYTH1 (cytohesin 1)
- DDX39A (DExD-box helicase 39A)
- DDX3Y (DEAD-box helicase 3 Y-linked)
- EBP (EBP cholestenol delta-isomerase)
- EEF1D (eukaryotic translation elongation factor 1 delta)
- EIF1AY (eukaryotic translation initiation factor 1A Y-linked)
- EIF2S1 (eukaryotic translation initiation factor 2 subunit alpha)
- EIF4A3 (eukaryotic translation initiation factor 4A3)
- EMP3 (epithelial membrane protein 3 (MAM blood group))
- FOSL1 (FOS like 1, AP-1 transcription factor subunit)
- FOXO3 (forkhead box O3)
- GADD45B (growth arrest and DNA damage inducible beta)
- GNAS (GNAS complex locus)
- GYG1 (glycogenin 1)
- HK1 (hexokinase 1)
- HMOX1 (heme oxygenase 1)
- HOXA5 (homeobox A5)
- HOXC6 (homeobox C6)
- HSPA14 (heat shock protein family A (Hsp70) member 14)
- HSPA1A (heat shock protein family A (Hsp70) member 1A)
- HSPD1 (heat shock protein family D (Hsp60) member 1)
- ID2 (inhibitor of DNA binding 2)
- IER3 (immediate early response 3)
- JADE1 (jade family PHD finger 1)
- JPT1 (Jupiter microtubule associated homolog 1)
- KRT7 (keratin 7)
- LIMCH1 (LIM and calponin homology domains 1)
- LOX (lysyl oxidase)
- MAPK6 (mitogen-activated protein kinase 6)
- MET (MET proto-oncogene, receptor tyrosine kinase)
- MLLT11 (MLLT11 transcription factor 7 cofactor)
- MRPS7 (mitochondrial ribosomal protein S7)
- NFIL3 (nuclear factor, interleukin 3 regulated)
- NFKBIA (NFKB inhibitor alpha)
- NKX3-1 (NK3 homeobox 1)
- NPC2 (NPC intracellular cholesterol transporter 2)
- NUP62 (nucleoporin 62)
- NUP85 (nucleoporin 85)
- OPN3 (opsin 3)
- OXTR (oxytocin receptor)
- PCNA (proliferating cell nuclear antigen)
- PEBP1 (phosphatidylethanolamine binding protein 1)
- PFKP (phosphofructokinase, platelet)
- PLK1 (polo like kinase 1)
- PNP (purine nucleoside phosphorylase)
- PPIF (peptidylprolyl isomerase F)
- PRKCA (protein kinase C alpha)
- PRMT1 (protein arginine methyltransferase 1)
- PUF60 (poly(U) binding splicing factor 60)
- RAE1 (ribonucleic acid export 1)
- RIT1 (Ras like without CAAX 1)
- RNMT (RNA guanine-7 methyltransferase)
- RPL27A (ribosomal protein L27a)
- RPL37A (ribosomal protein L37a)
- RRAGA (Ras related GTP binding A)
- S100A2 (S100 calcium binding protein A2)
- SEPHS1 (selenophosphate synthetase 1)
- SEPTIN9 (septin 9)
- SERBP1 (SERPINE1 mRNA binding protein 1)
- SERPINB3 (serpin family B member 3)
- SET (SET nuclear proto-oncogene)
- SLC25A46 (solute carrier family 25 member 46)
- SNRPE (small nuclear ribonucleoprotein polypeptide E)
- SNUPN (snurportin 1)
- SPDL1 (spindle apparatus coiled-coil protein 1)
- SPRR3 (small proline rich protein 3)
- SPTAN1 (spectrin alpha, non-erythrocytic 1)
- SRSF5 (serine and arginine rich splicing factor 5)
- SUV39H1 (SUV39H1 histone lysine methyltransferase)
- TCN1 (transcobalamin 1)
- TIPARP (TCDD inducible poly(ADP-ribose) polymerase)
- TNC (tenascin C)
- TNFRSF10B (TNF receptor superfamily member 10b)
- TNPO1 (transportin 1)
- TOMM34 (translocase of outer mitochondrial membrane 34)
- TRAPPC3 (trafficking protein particle complex subunit 3)
- UAP1 (UDP-N-acetylglucosamine pyrophosphorylase 1)
- UBE2S (ubiquitin conjugating enzyme E2 S)
- VGLL4 (vestigial like family member 4)
- YTHDF1 (YTH N6-methyladenosine RNA binding protein F1)
- ZBTB38 (zinc finger and BTB domain containing 38)
